Organism: Homo sapiens
Source: Enrichr library LINCS L1000 Chem Pert Consensus Sigs
Set type: genes differentially expressed after treatment with a drug or compound
Resource: https://maayanlab.cloud/sigcom-lincs/#/Download

Up-regulated or higher (244):
MAN1C1, S100A9, SAMHD1, UROD, PITX1, PSMB10, NAT1, HAUS4, BSCL2, RNF144A, PLK1, NDUFB5, DDIT4, OAZ3, PSRC1, DSCC1, FASTKD1, SELENOP, PAN2, LRRC8D, POP4, CLDN8, CAPN1, PCLAF, CHEK2,
TDO2, HOOK2, FYB1, SLC3A1, KRCC1, DMXL2, EPCAM, HP, DLGAP5, ARL6IP5, SAC3D1, COMMD3, TRIM14, TRAPPC12, AIF1, NUPR1, GATM, IFIT1, COG2, SLC39A4, CREB1, PBX1, TMEM177, PDLIM3, ITGB2,
RBP1, F12, CYC1, RCAN2, KDELR3, ZBED8, CPB1, RNF130, DDX39A, ZMYM4, POLE2, AGT, POLR2G, PCOLCE, ITGB3BP, PSMB8, LCN2, STEAP1, IFITM3, CHL1, CTSK, APEX1, CRABP2, GRB14, SERPINI1,
CPE, PIMREG, MRPS33, RARRES1, AGL, DNM1, GMPR2, LGALS2, PDGFRL, OXA1L, PDP1, PRKCB, GINS1, ATP6V0E2, RPL26L1, PBLD, COL3A1, GUCY1A1, ASRGL1, EREG, ALG6, C1RL, COA3, F13A1, SIGIRR,
PCYOX1L, CCR2, S100A8, POLG2, CD14, SNX10, ADAMDEC1, HNMT, SLC25A12, LTF, ADD3, SLC15A2, CFB, DNAJC12, VPS28, FGA, THYN1, UGT2A3, ANKRD46, CDC20, MS4A6A, PIK3C2B, SLC2A4RG, PAAF1, SULT1A1,
C3AR1, RIDA, PATZ1, TMEM176B, NRGN, RTN3, BIRC5, RABIF, GOLPH3L, VCAM1, E2F8, CHST15, PLAAT4, CCNB2, PEG3, TIPRL, PRR7, HOXB2, MPC1, EHF, EMX2, CPVL, RGS10, PIGB, NNMT,
ACSM3, LRIG1, CXCL14, TRAPPC2L, ASPN, CDK2AP1, CLGN, IGFBP1, SPON1, MB, PRKACB, KIF20A, NMU, PBK, DPH5, SOX11, EVI2A, CSTA, HMMR, LSM2, MRPL35, POP5, FAP, TSPAN12, DHRS1,
CCNE2, DLK1, MINDY1, DCLK1, GALNT3, PLEKHB1, PSMB9, APLP1, PLEKHF2, RNASEH2A, PYCARD, SNUPN, AURKA, FGB, SERPINF1, CLU, MEIS1, DCN, ZNF467, ZSCAN31, COL10A1, USP13, TNNT1, ERI2, TOX3,
ZNF91, MS4A4A, UBE2L6, PRDX2, C5, PECR, FGL2, RNASE6, ATP5PB, MGAT2, CP, CDKN3, LRRC15, MKKS, MXRA5, MUC16, INTS6, PRKAR2B, MRPL23, ZNF652, CDKN2C, EXOSC8, ACYP2, GAS1, NDUFB7,
TERF2, TRAPPC3, POSTN, METTL18, MNDA, PTTG1, CBR3, ESRP1, IDH2, TRMT5, TF, PMS1, MYL6B, CLEC11A, GRIA2, ZNF443, C3, CA2, SCG5

Down-regulated or lower (248):
ABCC1, ABCG1, ABLIM1, ACTG2, ADAMTS1, ADIRF, ADM, AKAP12, AKR1C3, ALCAM, ALDH1A2, ALOX15B, AMIGO2, AMOTL2, ANXA1, APOLD1, AREG, ARG2, ARID5B, ATF3, BACH1, BMP2, BNIP3L, BTG1, CADM1,
CBLB, CCN1, CCN2, CCND1, CD44, CD55, CDC42EP3, CDKN1A, CES1, CHIC2, CHRDL1, CRIM1, CSRP2, CTNNAL1, CTSE, CUX1, CXCL8, DEPP1, DHRS2, DLC1, DMD, DMTF1, DNAJB2, DUSP2, DUSP4,
DUSP5, EDEM1, EDN1, EDNRB, EGR1, EHD3, ELOVL5, EMP1, EPHA2, EZR, F3, FABP4, FASN, FERMT2, FGFR1, FHL1, FLNA, FN1, FOSB, FOSL1, FOSL2, FOXO3, FOXO4, FRY, FYN,
FZD7, GABARAPL1, GADD45A, GADD45B, GDF15, GEM, GJA1, GLS, GNG11, GPER1, GPRC5A, GSPT2, GSTP1, HBEGF, HBP1, HECA, HEG1, HEPH, HERPUD1, HILPDA, HK2, HMGCS1, HMOX1, HSP90AA1, HSPB8,
ID4, IER3, IGF1R, IGF2BP3, IL11, IL33R, IL6, INHBA, INPP4B, INSIG1, INSR, IRS2, ITGA6, JMJD1C, KDM3A, KLF6, KLF7, KRT18, LAMP3, LBH, LDLR, LHFPL2, LIMCH1, LIMS1, LIPG,
LPCAT1, LPIN2, LRP12, LRRFIP1, MACF1, MAFF, MCAM, MCL1, MET, MEX3C, MGLL, MME, MMP19, MSMO1, MSN, MT1H, MT2A, MTCL1, MYC, MYH11, NDNF, NDRG1, NEBL, NEDD9, NFIL3,
NR4A1, NR4A3, P3H2, PALLD, PCSK5, PELI1, PFKFB3, PHLDA1, PLCB4, PLEKHA5, PLS3, PMEPA1, PPP1R13L, PPP1R15A, PPP2R5E, PSAP, PTCH1, PTGS2, PTHLH, PTPRM, QPCT, RAB11FIP1, RAPGEF2, RBMS1, RFTN1,
RHBDF1, RHOB, RRAS2, S100A10, S100P, SAMD4A, SC5D, SCGB1A1, SCGB2A2, SDC4, SEC14L1, SECISBP2L, SEMA3C, SERPINE1, SFRP1, SFTPA2, SFTPB, SFTPC, SGK1, SIK1, SINHCAF, SLC12A2, SLC2A1, SLC2A3, SLC7A5,
SLCO4A1, SMAD3, SMAD7, SMS, SMYD2, SORD, SOX4, SPINK1, SPRED2, SPRY2, SPTBN1, STC1, STC2, STK17A, STOM, SWAP70, SYNM, TACC1, TAGLN2, TBX3, TFF3, TFPI2, TFRC, TGFB2, TGFBI,
TGFBR3, TGIF1, TGM2, TIPARP, TM4SF1, TMEM100, TNFAIP3, TNFRSF10B, TNFRSF11B, TSC22D2, TUBB2A, TUBB2B, TUFT1, TXN, UCHL1, UPP1, VCL, VEGFA, VLDLR, WDTC1, WEE1, WNT5A, ZFAND5

Gene list: TWS-119
